Organism: Mus musculus
Source: Enrichr library RNAseq Automatic GEO Signatures Mouse
Set type: genes differentially expressed between conditions of a GEO RNA-seq study

Up-regulated or higher (250):
Spidr, Nxn, St6gal1, Anxa8, Limk1, Gapdh, Ap3s1, Mxi1, Odc1, Bnip3l, Brca1, Adcy5, Col12a1, Rnf217, Ca9, Gpr35, Cdkl5, Ier3, Higd1a, Tpi1, Plod2, Sdc3, Alkbh5, Hmox1, Pdk3,
Rcor2, Prelid1, Pdk1, Filip1l, Mfap3, Pfkp, Aldoa, Slc1a4, Mif, Gm10052, Myof, Galk1, Tmem170b, Tmx4, Aldh18a1, Cbr2, Col3a1, Olr1, Ankrd37, Spon2, Jmjd6, Ddah1, Epm2a, Kdm4b, Syn2,
Gm9790, Adamts5, Dcun1d4, Enpp2, Slc2a1, Epb41l5, Serpine1, Zfp292, Rlf, Lbp, Prelid2, Ggta1, Pgk1-rs7, Sec23a, Tmem97, Pkm, Tbl2, Ldha, Serpinh1, Bsg, Erlin2, Tjp1, Kbtbd11, Ddit4, Srpk1,
Fosl2, Erbin, RP24-560O24.2, Arhgap1, Cldn15, Maff, P2rx7, Ndrg1, Cebpd, Specc1, Cep170, Ak4, Lamb3, Gm7293, Gm4735, Gm13394, C1qtnf12, Pappa2, Myadm, Egln3, Polr3g, Tfg, Scarb1, Acox1, Gys1,
Npepps, Ero1a, Map4k4, Pgam1-ps2, Gpi1, Tinagl1, Spp1, Eno1, Nrn1, Arrb1, Larp4b, Ccni, Isca1, Egln1, Arrdc4, Hspa1b, Tcf20, Skil, Sdc4, Mims2, Hr, Vamp3, Htra3, Trim24, Slpi,
Gdf5, Acsbg1, Pcdh17, Cp, Arhgap29, Gpr15lg, Rassf7, Ugp2, Prr14l, Dipk2a, Klf10, Gucd1, Ghrh, Cdhr1, Camk2b, Ccn2, Mgll, P4hb, Gbe1, Fam162a, Ccdc6, Foxf2, Abcg1, Comp, Anxa2,
Adam10, Gprin3, Slc4a4, Tmem45a, Btg1, Tmt1b, Snrk, Mme, Surf4, Pde1b, Plod1, Lgals3, Ell2, B4galt1, Arrdc3, P4ha1, Serpinb9c, Slc25a34, Selenbp2, Lox, Gm5855, Uck1, Tbc1d8b, Ccnd3, Cbx5,
Ppp1r3b, Akap6, Ugdh, Slc19a2, Peg3, Hilpda, Btg2, Ppp1r3c, Ppme1, Zfp608, Hcar2, Rnf19a, P4ha2, Rnd2, Serpinb9f, Dixdc1, Hmgcs2, Rgs4, Usp17la, Eno2, Inhbb, Txnip, Ccl9, Mthfd1l, Steap4,
Pfkl, Tmsb4x, Pgk1, Gpnmb, Vcan, Adgrd1, Pgam1, Dnajb1, Cdon, Dnajc16, Uhmk1, Mt1, Trp63, Gm7336, Kdm3a, Ptch2, Gm5537, Adcy7, Soat1, Sbsn, Pnrc1, Vsir, Tnfrsf23, Cyp4b1, Dnajc5,
Bnip3, Lgi4, Grtp1, Sema3g, Hsp90aa1, Selenbp1, Thbs2, Depp1, Hk2, Cpa1, Rasgrf2, Pgm2, Plekha2, Bhlhe40, Mttp, Apln, Hspa5, Tpm4, Eno1b, Hnrnpa1, Tagln2, Hspa1a, Peg10, Cd53, Ldb3

Down-regulated or lower (250):
Ddx60, Ifit1bl2, Adar, Uap1l1, Mmp11, H2-Q4, Aspa, Ifit3b, Gsta4, Tmt1a, Ogdhl, Ei24, Pdha1, Ifit3, N4bp2l1, Ephx2, Apol9b, Usp24, Retn, Maoa, Olfml2b, Gpd1, Oxct1, Irgm1, Aco2,
Atp1a1, Parp10, Aacs, Gbp6, Chpt1, Slfn8, H2-T10, Rigi, Mcfd2, Tufm, Rhoq, Ifi44, Washc5, Elovl6, Ptn, Dbi, Rnf213, Cndp2, Lifr, Ddr2, Amdhd2, Akr1b1, Pdhb, Ifi35, Ifi27,
Slc35f5, Ifit1, Prdx2, Tap1, RP24-78F23.1, Renbp, Uqcrc1, Tor3a, Brox, Fcgrt, Ctsd, Lum, Dnmt3a, Sdha, Flna, Ralgapa2, Uba7, Appl2, Vcam1, Cox4i1, Clec2d, Cyc1, Ppargc1a, Loxl3, Samd9l,
Oasl2, Iigp1, Rab5if, Gm7609, Chm, Mmp14, Atp6v0b, Hexa, Gpat3, Aifm2, Trib3, Esyt2, Gpat4, Serinc3, Gadd45a, Ifi47, Znfx1, Atp5f1b, Usp18, App, Oas1g, Lamp1, Pgam5, Psmb10, Acadl,
Sfxn1, Serpinf1, Csf1, Isg15, Cdh11, Ppp2r1b, Hspa9, Parp12, Gbp3, Coasy, B2m, Ifih1, Tmem140, Thrsp, Rtp4, Gabarapl1, Edem1, Sdhb, Dhx58, Gxylt2, Ctsl, Slc35h1, Ifi203, Ermp1, H2-T22,
Ndufb11, Npc2, Mmp28, Slc25a4, H2-T11-ps, Capn6, Slc35e3, Apod, Sp100, Vps41, Bst2, Irf7, Gbp9, Cmpk2, H2-K1, Mmp2, Iigp1c, Cebpg, Trafd1, Stat2, Gas6, Fhl2, Gvin2, Ndufv1, Gnpat,
Dock9, Cd63, Dennd2a, C4b, Casp3, Vat1, Spart, Ly6e, Mx1, Adig, Ifitm3, Letm1, Ldhb, Myo5a, Sod2, Tap2, H2-D1, Pkd2, Rsad2, Sephs2, Stat1, Gars1, Cfb, Irgm2, Ppa1,
Xxylt1, Fam76a, Ifi27l2a, Cyb5r1, Lgmn, Gm12250, Plaat3, Slfn9, Mpdu1, Prss23, Iars2, Csprs, Dync1h1, Parp14, Pitrm1, Got1, Suclg1, Psmb9, Egfl7, Coxfa4, Mrpl51, Gm6548, Reep5, Apol9a, Ndufs2,
Tmem127, Ctsz, Ly6a, Cyp2u1, Lix1l, Bcat2, Mpeg1, Ogn, Nars1, Comtd1, Phf11d, Agpat2, Acads, Oas2, Herc6, Oas1a, Frk, Igtp, Paip2b, Cox6c, Cped1, Helz2, Itm2b, Rab31, Sc5d,
Acacb, Hsdl2, Trim30a, Mlkl, Atm, Gbp10, Xaf1, Cluh, H2-T5, Bicc1, Gpd2, Gpx4, Mx2, Eif2ak2, Cdkn2a, Hspb8, Phgdh, Abcb6, Dpp7, Mfsd1, Tgoln1, Lgals3bp, Idh3b, Atp1a2, Tuba1a

Gene list: Characterizing 3T3-L1 Altered Dnmt3A GSE104508 3
Study: GSE104508
